Dp1Tyb Wild-Type Fibroblasts Hippocampus GSE109295 1
Mus musculus, Enrichr library RNAseq Automatic GEO Signatures Mouse

Study: GSE109295
Set type: genes differentially expressed between conditions of a GEO RNA-seq study

Up-regulated or higher (249):
9130401M01Rik a Abitram Ablim1 Adam15 Adamts5 Adamts1 Adcy4 AI837181 Anxa2 Apoa2 Apol7b Apol9a Apol9b App Aqp5 Arfip2 Arhgap29 Arhgef5 Armc10 Asb5 Aspn Ass1 Atp5pf Atp5po B2m
B3glct B4galt7 Bach1 Bola2 Brinp1 Brwd1 C2cd2 Cbr1 Cbr3 Ccl2 Ccn2 Cct8 Cdh10 Cdkl3 Cdkn2b Cenatac Cfap298 Cfap57 Chrna1 Cmtm7 Cox6a1 Cpne1 Crabp2 Cryzl1 Ctsk
Ctsw Cxadr D16Ertd472e Daxx Ddx24 Dera Dock9 Donson Dop1b Dpm2 Dpp7 Dym Dynlt3 Dyrk1a Edf1 Edn1 Elob Elovl1 Endod1 Erich3 Ero1a Eva1a F11r Fam20a Fhip1a
Fibp Fkbp10 Frk Gabpa Gapdh Gart Get1 Gfus Gm10293 Gm10327 Gm10443 Gm12481 Gm14231 Gm26937 Gm3222 Gm4609 Gm5931 Gm6206 Gm6505 Gm7334 Gng11 Gopc Gpx4 Grik1 Gtf2e2
Gvin1 Gvin2 Gys1 H2-D1 H2-K1 Hemk2 Heph Hlcs Hmgn1 Hoxd13 Hpcal1 Hprt1 Hspa13 Ifnar1 Ifnar2 Ifngr2 Igfbp7 Il10rb Ints11 Irf3 Itga7 Itsn1 Jup Kcnj15 Klhl4
Lgals3bp Lgals9 Lhpp Lin37 Loxl2 Lpcat3 Lratd2 Ltn1 Ly6e Macc1 Map2k1 Mboat2 Mettl26 Mgam Mif Mlkl Mmp9 Morc3 Moxd1 Mrpl39 Mrpl58 Mrps23 Mrps6 Mx2 Naxd
Ndrg1 Ndufa8 Ndufs8 Ninj1 Nme3 Nox4 Nrip1 Nupr1 Oas1a Oasl1 P4ha2 Pam16l Paxbp1 Pbp2 Pfdn1 Pigp Pla2g4a Plac8 Plac9 Plat Plcb3 Plcd1 Plpp2 Ppme1 Prdm15
Prkcsh Prr32 Prrt4 Psmb6 Psmg1 Ptrh1 Ptrhd1 Rbms2 Rcan1 Rgs19 Rhoc Rnf114 Rnf17 Rnf181 Rpl15-ps6 Rsph3b Rwdd2b S100b Scaf4 Scamp4 Sdhb Selenow Septin6 Serpinb9b Sh3bgrl3
Shisa5 Slc12a1 Slc16a3 Slc25a39 Slc2a3 Slc75a1 Slfn10 Smim11 Smim12 Snap47 Snca Snx3 Sod1 Son Sparc Spsb1 Srp14 Stk4 Synj1 Synpo2 Tgfb3 Tiam1 Timmdc1 Tinagl1 Tmem254
Tmem45a Tmem50a Tmem50b Tnfsf9 Tom1l1 Tpm1 Tppp3 Trbc2 Trip10 Trp63 Tsku Tspan9 Ttc3 Tufm Ugcg Urb1 Usp16 Usp25 Vma12 Vps26c Wnt9a Xpnpep1 Zbtb21

Down-regulated or lower (250):
1700048O20Rik, 4930432E11Rik, 7530416G11Rik, 9330159F19Rik, 9430025C20Rik, A630073D07Rik, AB124611, Abcb4, AC182748.3, Adam8, Adap2, Adcy10, Adgre1, Angptl3, Ankrd33b, Ano4, Ap3b2, Apol7e, Aqp9, Arap3, Arnt2, Arrb2, Asxl3, Atp1a3, Avil,
B3gnt8, Bcl2a1b, Brsk2, Bsn, Btk, C3ar1, C5ar1, C920009B18Rik, Cacna1e, Camkk2, Capza1-ps1, Card9, Ccdc7a, Cd14, Cd37, Cdh1, Cebpa, Cers3, Ckm, Clec12a, Clec4a1, Clec4d, Clrn1, Clvs2, Csf1r,
Cspg5, Ctss, Cxcl3, Deptor, Dlgap2, Dlx6, Dmbx1, Dmxl2, Dnah12, Dock2, Dynlt1c, Efcab8, Elmo1, Eml5, Enpp6, Epb42, Evi2b, Fam227b, Far2, Fbxo43, Fbxw19, Ffar1, Flg, Fgfr2, Foxd3,
Foxl1, Fsd1l, Fth1-ps, Fyb1, G530012D18Rik, Gfra2, Glul, GM10478, Gm10912, Gm12013, Gm12253, Gm12275, Gm12741, Gm128, Gm12889, Gm14613, Gm14914, Gm15807, Gm15878, Gm16128, GM17571, GM17604, Gm17828, Gm20518, Gm21596,
Gm3973, Gm42718, Gm42785, Gm42857, Gm43540, Gm44011, Gm4707, Gm6754, Gm9821, Gpd1, Grap, Hal, Hcls1, Hdgfl3, Hivep3, Hmox1, Hus1b, Igsf6, IL1F9, Ildr1, Inhca, Inpp5d, Ints6l, Irf5, Itgam,
Itgb2, Kcnab2, Kcnj5, Klhl24, Klhl32, Klra2, Laptm5, Lcor, Lcp2, Lfng, Lilrb4a, Lilrb4b, Lpl, Lpxn, Lrrc19, Lyl1, Maf, Map3k8, Mapk10, Mlxipl, Mmp17, Mmrn2, Ms4a6d, Msr1, Mag,
Mtss1, Mxd4, Myo1g, N4bp2l1, Ncf1, Ncf2, Nckap1l, Nes, Neu3, Nod2, Npy, Nr2e3, Nrg4, Nrros, Ocstamp, Opcml, Or2y7, Or51ab3, Or8b53, Ovgp1, P2ry14, Pak3, Pcbp3, Pdcd4, Pdk4,
Phactr2, Phyhipl, Pik3ap1, Pla2g4c, Plek, Plin1, Plppr4, Pmel, Pou2f2, Prex1, Prpf39, Ptbp2, Ptpn18, Ptpn6, Ptprc, Ptpro, Reps2, Rfx3, Rfx5, Rimbp2, Rassf4, Rmnd5a, RP23-296K6.1, Rpl28-ps2, Rtl1,
Sack1f, Sema4d, Sfmbt1, Sh3tc1, Shank3, Shtn1, Sipa1l2, Sirpa, Slc25a18, Slc25a27, Slc43a2, Slc5a2, Slc68a1, Slc7a8, Smlr1, Snx29, Sox7, Spaca7b, Spdya, Spi1, Spink10, Srrm3, Svopl, Syk, Synb,
Tac4, Tbxas1, Tcp11l2, Tle2, Tlr13, Tlr8, Tm6sf1, Tmem132b, Tmem151b, Tmem72, Tmod1, Lcp1, Traf5, Trf, Trim50, Tspoap1, Usp44, Usp51, Vat1l, Vav1, Vcp-rs, Wdr6, Zfp459, Zfp488, Zfp987
